SULT2A1
Homo sapiens, Harmonizome dataset LINCS L1000 CMAP CRISPR Knockout Consensus Signatures

sulfotransferase family, cytosolic, 2A, dehydroepiandrosterone (DHEA)-preferring, member 1. This gene encodes a member of the sulfotransferase family. Sulfotransferases aid in the metabolism of drugs and endogenous compounds by converting these substances into more hydrophilic water-soluble sulfate conjugates that can be easily excreted. This protein catalyzes the sulfation of steroids and bile acids in the liver and adrenal glands, and may have a role in the inherited adrenal androgen excess in women with polycystic ovary syndrome. [provided by RefSeq, Mar 2010] (NCBI Entrez Gene Database, 6822)

Link: https://ncbi.nlm.nih.gov/gene/6822
Set type: gene perturbation
Association: gene-gene associations by differential expression of gene A following perturbation of gene B
Measurement: gene expression by L1000 assay

Increased expression (250):
ADI1, AQP3, RPS4Y1, GNAS, S100A8, SCGB2A1, CLDN10, DEFB1, HOPX, S100A7, KRT7, CALML5, WASHC4, PCNA, CSTA, KRT6A, KYNU, SNRPB, SLPI, PSCA, SPRR1B, SCGB1D2, IMPA2, FXYD3, SH3YL1,
FABP7, KRT15, CRIP1, SCGB2A2, GPX1, C3, KRT5, S100A9, DEPP1, LY6D, DIPK1A, RPS5, LRIG1, SPARC, TMEM45A, S100P, VLDLR, LYZ, TLCD3A, CDH13, H1-10, GABRP, KRT16, KRT6B, KRT14,
FOXG1, MAL, LYPD3, CLCA2, NQO1, DKK1, MSLN, S100A2, RFTN1, LTF, IARS2, FGFR1, S100A14, KCNE4, GRHPR, AZGP1, TYRP1, ACTB, KRT13, CXADR, TMEM230, KRT17, SPINK5, COX4I1, PLIN3,
CTSV, EMX2, C1RL, PLEKHA1, SLC47A1, GANAB, SSR4, ABLIM1, MUC16, GSTP1, TRIM29, EIF1AY, CRISP3, PSAP, OAZ1, CYB5A, PERP, PEBP1, BCL11A, RNASET2, MPZL2, SDC1, ZNF750, KRT1, BAZ1A,
IDH2, PALMD, RBMS1, PLLP, CRK, RELB, KLK11, SPRR1A, GALNT7, LY75, WNT5A, SCEL, KANK1, CD99, ODAM, GPI, FERMT1, AHNAK2, RPL14, INAVA, COX5B, HLA-B, COPA, FZD5, ALOX5AP,
GARS1, ANXA3, TACSTD2, CPS1, MRPS16, SNX5, TICAM1, MTCH2, COQ8A, PCBP2, FKBP1B, RPS6KA1, SEL1L3, PRDX4, AKAP7, CHI3L1, MANSC1, PLCB4, ERLIN1, EIF3K, TDP1, AKAP1, LCAT, PYGB, SINHCAF,
ATP5PD, CA2, CRCT1, PITX1, GNE, PFKP, TNFSF10, BBOX1, MEIS1, SERPINB5, TGFBR3, HSD11B1, DLK1, IL10RB, KRT10, RAB4A, ALCAM, ASRGL1, KCNN4, EFNA1, ORC1, DRAM1, POLR2E, UNG, SLC6A8,
COX6B1, COL7A1, CRYBG1, SLC6A14, EPB41L4B, TM4SF1, NFIB, RPL13, PSMB4, OXA1L, COG7, SERPINB2, SCNN1A, HEBP2, TFAP2C, PPA1, APMAP, ZFYVE21, TUBB2A, OGFOD1, PRSS21, MMRN1, COG2, XPO7, SLC25A6,
DSC2, PBX1, ATP6V0E2, DSG1, GUCY2C, MUC5B, BFAR, UQCR11, HOXB2, EPHX1, CREB3, SEC13, IGF2BP3, RPL35, GTF3A, PCK1, ATP2B4, CD9, COX6A1, PRUNE2, METRN, NCK1, MMP1, MRPL19, PHB2,
IDH3B, BCAP31, CX3CL1, PHF11, PCYOX1, HNMT, STOM, MDH1, NME4, EEF2, DERA, HSPB7, GFAP, TUBD1, CYB5R2, HLA-A, MRPS12, SERPINE2, PMP2, RAB25, AVPI1, LGR5, CHKB, UQCRC1, P4HB

Decreased expression (248):
NFKBIE CHP1 PTGS2 XIC AEBP1 GOLIM4 TPBG PCDH9 MFAP2 ADGRF5 PLXNC1 NEAT1 SLC7A7 CXCL8 STK10 MICAL2 KLF10 IER5 FRS2 NELL1 SPRY2 FST PELI1 SNAI2 ZBTB20
THBD PEG10 PCOLCE MXRA8 BEX3 IKZF1 REG1A PNKP CCND2 RB1 AHNAK SLC29A1 TARS1 COL6A3 PDGFD MMP9 NELL2 NID2 MIR22HG VEGFA MARCHF6 FUT8 RAP2B WARS1 IGFBP4
PFKFB3 TSPYL5 TMEM176A MAFB ABHD4 SELENBP1 PTN BASP1 PF4 RHOBTB3 AGR2 SLIT2 NFAT5 NBPF10 SDC3 WSB1 BCAT2 CD163 PCDH17 CBX6 PLS3 PTGER4 CXCL1 CDH11 NCOA2
EYA1 RTN2 DUSP2 NOTCH2NLA BBX OLFML2B SLC7A8 XAF1 G0S2 REG1B INSL3 CD36 FXR1 AGTR1 COL4A5 NUP50 RIN2 CDC5L TPD52 POSTN PNMA8A LTBP1 LCN2 PDGFRL PNN
POLE2 WWC3 HEPH DAAM2 DUSP5 TMEM176B PID1 E2F3 WASL FCGR3B TCEAL9 IL6 OLFML2A AGRN CDH17 CRABP1 AKAP12 HIC2 PCDH7 BLTP2 CITED1 DYNLL1 SYNE1 HAUS2 ZC3HAV1
CD320 WLS ZSCAN18 JARID2 SYNM BRD4 MMP14 PHACTR1 PDE10A RAD23B RGS16 ST3GAL5 MYLIP DDX10 IFT57 SGCE TUBB2B JUNB EIF4G3 DKFZP586I1420 C1QTNF3 NAV2 TBX2 GNG12 ELOVL2
COMP ITGAM RNASE1 EPB41L3 FKBP9 ASNS PFDN4 TMEM158 IFI6 CES1 ZNF160 TSPAN8 CLIC1 DNAJC3 RBM15 SSX1 PTPRD NAMPT CILP CBX5 ASPN MAF BTG2 CXCR4 PRKCB
SIKE1 CASP1 SLC25A24 SPATA20 CACNA2D2 FNDC3A CRELD2 FPR1 CDC42 GPX2 IFITM1 ANK2 MUC13 HIRA CPVL RERE RASGRP3 NTS KCNJ2 APOBEC3B TNNT1 SDC2 EXT1 SYT1 MXD1
MBOAT7 GPA33 GUCA2A CTSK IFITM2 CBX3 ARHGEF40 EDNRB PLXNA1 TSPYL1 ELN STAB1 MMP19 ITGA10 GSK3B EDNRA ZNF267 KIF1A WDTC1 FGR MSANTD2 NNAT ACSL4 WIF1 PLXDC1
TRIB3 LAMP5 SERPINA1 ANKMY2 NEFM DYSF PDIA3 FBXW12 ARID4A ATXN10 TBX3 RXRA OGFRL1 AKAP13 RAP2A KRR1 DEFA5 BICC1 IL1R1 ZNF106 ZBTB1 KRT19 DDIT3
